Organism: Homo sapiens
Source: Harmonizome dataset Tahoe Therapeutics Tahoe 100M Perturbation Atlas
Set type: drug perturbation
Association: gene-drug perturbation associations by differential expression of gene following drug perturbation
Measurement: gene expression by RNA-seq

Increased expression (100):
- B2M (beta-2-microglobulin)
- SPARC (secreted protein acidic and cysteine rich)
- ENO1 (enolase 1)
- VEGFA (vascular endothelial growth factor A)
- AKAP12 (A-kinase anchoring protein 12)
- SMAD3 (SMAD family member 3)
- POTEF (POTE ankyrin domain family member F)
- ANGPTL4 (angiopoietin like 4)
- IGFBP3 (insulin like growth factor binding protein 3)
- NFATC2 (nuclear factor of activated T cells 2)
- JARID2 (jumonji and AT-rich interaction domain containing 2)
- PPP1R15A (protein phosphatase 1 regulatory subunit 15A)
- MMP2 (matrix metallopeptidase 2)
- TIMP1 (TIMP metallopeptidase inhibitor 1)
- WWTR1 (WW domain containing transcription regulator 1)
- HIVEP2 (HIVEP zinc finger 2)
- COL5A1 (collagen type V alpha 1 chain)
- SERPINE1 (serpin family E member 1)
- MCL1 (MCL1 apoptosis regulator, BCL2 family member)
- IFI6 (interferon alpha inducible protein 6)
- NRIP1 (nuclear receptor interacting protein 1)
- MYH9 (myosin heavy chain 9)
- IFI44L (interferon induced protein 44 like)
- FAT1 (FAT atypical cadherin 1)
- BNIP3 (BCL2 interacting protein 3)
- FLNB (filamin B)
- LOC102724023 (glutamine amidotransferase class 1 domain containing 3B)
- HDAC9 (histone deacetylase 9)
- LRRFIP1 (LRR binding FLII interacting protein 1)
- CTNNB1 (catenin beta 1)
- TGM2 (transglutaminase 2)
- PLEKHA4 (pleckstrin homology domain containing A4)
- TBC1D8 (TBC1 domain family member 8)
- MYL6 (myosin light chain 6)
- NPAS2 (neuronal PAS domain protein 2)
- ENO2 (enolase 2)
- STC1 (stanniocalcin 1)
- EEF2 (eukaryotic translation elongation factor 2)
- HSP90AB1 (heat shock protein 90 alpha family class B member 1)
- SVIL (supervillin)
- EIF4G2 (eukaryotic translation initiation factor 4 gamma 2)
- HLA-B (major histocompatibility complex, class I, B)
- HMGA2 (high mobility group AT-hook 2)
- FAM20C (FAM20C golgi associated secretory pathway kinase)
- APLP2 (amyloid beta precursor like protein 2)
- HSPA8 (heat shock protein family A (Hsp70) member 8)
- LDHA (lactate dehydrogenase A)
- OGT (O-linked N-acetylglucosamine (GlcNAc) transferase)
- RPS17 (ribosomal protein S17)
- PHC2 (polyhomeotic homolog 2)
- TAF1 (TATA-box binding protein associated factor 1)
- RPS12 (ribosomal protein S12)
- RPL3 (ribosomal protein L3)
- HIPK2 (homeodomain interacting protein kinase 2)
- TPM3 (tropomyosin 3)
- AHNAK (AHNAK nucleoprotein)
- C1D (C1D nuclear receptor corepressor)
- AFDN (afadin, adherens junction formation factor)
- RPS3 (ribosomal protein S3)
- PHC3 (polyhomeotic homolog 3)
- FTH1 (ferritin heavy chain 1)
- DOCK5 (dedicator of cytokinesis 5)
- ZBTB38 (zinc finger and BTB domain containing 38)
- SRRM2 (serine/arginine repetitive matrix 2)
- DCBLD2 (discoidin, CUB and LCCL domain containing 2)
- PLEC (plectin)
- ATP2B1 (ATPase plasma membrane Ca2+ transporting 1)
- ERRFI1 (ERBB receptor feedback inhibitor 1)
- PDIA6 (protein disulfide isomerase family A member 6)
- NAV2 (neuron navigator 2)
- RPL23 (ribosomal protein L23)
- GADD45B (growth arrest and DNA damage inducible beta)
- MAP4K4 (mitogen-activated protein kinase kinase kinase kinase 4)
- SPTBN1 (spectrin beta, non-erythrocytic 1)
- PCBP2 (poly(rC) binding protein 2)
- SEPTIN9 (septin 9)
- MX1 (MX dynamin like GTPase 1)
- RB1CC1 (RB1 inducible coiled-coil 1)
- ITPR3 (inositol 1,4,5-trisphosphate receptor type 3)
- ANXA2 (annexin A2)
- SFPQ (splicing factor proline and glutamine rich)
- MSN (moesin)
- PLAT (plasminogen activator, tissue type)
- AXL (AXL receptor tyrosine kinase)
- NOTCH2 (notch receptor 2)
- NFE2L1 (NFE2 like bZIP transcription factor 1)
- HLA-A (major histocompatibility complex, class I, A)
- ATP2B4 (ATPase plasma membrane Ca2+ transporting 4)
- ITGA5 (integrin subunit alpha 5)
- ECE1 (endothelin converting enzyme 1)
- COL4A1 (collagen type IV alpha 1 chain)
- PPFIBP1 (PPFIB scaffold protein 1)
- MMAB (metabolism of cobalamin associated B)
- APP (amyloid beta precursor protein)
- PKM (pyruvate kinase M1/2)
- DHRS3 (dehydrogenase/reductase 3)
- CALR (calreticulin)
- DNAJC5 (DnaJ heat shock protein family (Hsp40) member C5)
- RNF144A (ring finger protein 144A)
- BRD2 (bromodomain containing 2)

Decreased expression (100):
FN1, COL1A1, HSPA5, CDH13, CXCL8, ZEB1, COL6A2, NDRG1, FNDC3B, PDE4D, FRMD4A, TFPI2, VIM, ITGB1, IER3, COL6A1, HSP90B1, EXT1, RRBP1, HDLBP, HNRNPA2B1, TPM4, SLIT2, P4HA2, TNNC1,
H1-0, RAB7A, ADAMTS6, ERO1A, PFKFB4, ZC3HAV1, IQCJ-SCHIP1, ABL2, VCAN, GNAS, MMP12, CALU, RBMS3, GLIS3, SLC24A3, PGK1, RAB1A, XAF1, TMSB10, ITGA1, PSD3, SEMA5A, SEC31A, GARS1, WSB1,
NAMPT, TPM1, IFI16, BRIP1, UBE2E2, TMEM263, PTMA, TNS3, NREP, AGAP1, PDIA3, COL1A2, VCL, KDM3A, SEC24D, NAV1, MMP14, GOLGA4, NHS, TRIO, INHBA, UBR5, PLEKHA5, LRRFIP2, SETD5,
ZFAND3, SP100, GFPT1, SERPINE2, RAB2A, GRB10, SLC38A2, MAML2, TIMP3, TFG, LPP, FBXO11, MCTP2, SMC4, BIRC6, BICC1, RBM39, KCNMB3, FMNL2, MORF4L2, AP3B1, SCD, SNX14, ZMYND8, QKI

Gene list: Gallic acid_RPMI-7951
Gallic acid perturbation in RPMI-7951 cell line (Tahoe Therapeutics)
